# A549 CEP-33779 10NM 24H

Organism: Homo sapiens
Source: Enrichr library Sciplex Drug Perturbation Signatures 2025
Set type: genes differentially expressed after treatment with a drug or compound
Resource: https://jaspar.elixir.no/

Up-regulated or higher (499):
TM4SF18, ILF3, SLC12A2, CEP20, SEM1, CMTM6, MORC4, PACSIN2, LMAN2, TM4SF1, KRT8, HNRNPD, KDSR, ASPM, NHLRC2, TAF3, USP48, BRD7, ENTPD4, FTH1, FBL, KRT19, NAT8, IPO11, VPS13B,
UBR5, S100A10, CHID1, NTRK3, TNPO3, SMC1A, FAF1, RBM28, USO1, ZNF143, DPY19L1, EMC10, CANX, PGK1, HSPD1, UBP1, STAT1, PDLIM5, FAT1, DUSP4, DSPP, MYO10, BCAP31, PRKDC, KLF7,
EIF2AK1, HSP90AA1, GSTP1, ZFP36L2, SPATS2L, RPS2, CMIP, KIF13B, SOX9, AKR1A1, ZDHHC17, SDC1, SEC61A1, SLC25A37, CEMIP, NEO1, DYNC1LI1, CD276, PRKAA1, DNA2, PLA2G4A, SRPK1, TPM4, RPS8, PBRM1,
NEDD4L, CDIN1, TOR1AIP2, MACROD1, TET2, RPL37A, RNF38, AGO2, ACOT9, DOCK1, COG4, LAMA5, GLI2, RNF213, AKR1C3, APLP2, CLU, TRIM28, PRRC2B, XPO4, TOP2A, ARPC5, SCFD1, RAB10, PARD6B,
TOP2B, CEP89, ERBIN, UGGT2, MTDH, BAG2, HILPDA, LGALS3BP, PRKAR2A, CKAP4, CTNNA1, SERINC3, ID1, RBM15, SNRPB, EIF4B, YBX1, TRAP1, OSBPL1A, ALG8, KDELR1, TTLL10, PPP2R2A, ZMIZ1, YWHAE,
SELENOF, FLNA, AKR1C2, SUFU, TMCO1, SFTPA2, VPS35, UBE2K, KLF3, HSD17B12, ANXA2, RAPGEF1, ITGB1, PRR11, AKAP9, RPS23, EIF4G1, GPATCH2, TUBB, H3-3B, CLPTM1, CELF1, VPS72, TMED9, RPS21,
DNM2, ERC2, SYNJ2BP, PUM2, SAMHD1, IER5L, SENP6, BCLAF1, MB21D2, YY1, SKIC8, SMAD6, HADHA, SRSF7, ALDH1A1, HDAC1, NAP1L1, NCAPG2, ZNRF2, IGF2BP1, AGTPBP1, HMG20A, RPL7, CCND1, MEA1,
RHOT1, ATRX, RPL5, UQCRC1, GPC1, TASOR2, EEF1A1, CAPNS1, TIMELESS, CLTC, KIAA1191, ERH, UXS1, MLEC, SMARCA5, LUC7L3, MGAT5, TRAPPC9, DIPK1A, FBXL5, PPIB, SLC7A11, POLA1, ZC3HAV1, ASH1L,
CENPF, DSG2, CHAMP1, BBX, GAB2, IER3, GARRE1, LCORL, ATP5F1B, RECQL, ADGRL2, TLN1, MUC5AC, MGST1, BRI3BP, NUDCD3, TYW1, NSD2, PKM, PIR, PABPC1, YWHAZ, RPL27A, LMNB1, GTF3C1,
EPB41L4A, LDHB, SH3PXD2A, GAPDH, AKR1B10, PAFAH1B2, DHRS3, TSR1, TLK2, RPL27, TMEM156, ZNF573, CALM1, ROCK2, IMMP2L, RPS29, G6PC3, CPLX2, SMG9, SLC3A2, MUC5B, DDX56, TGOLN2, TUFM, RXYLT1,
RPL31, NR2F2, LDHD, RPL37, ARPC1B, COX5B, UBE2E3, PPP1CA, KMT2C, TFRC, GPX2, DNAJC1, PEG10, API5, POTEF, DIS3, CNOT1, INTS3, PRIM2, NDUFB2, BMPR2, CEP192, RACK1, CCT3, SCD,
OGFOD1, FGFR4, GDE1, CRYBG3, PCM1, RFWD3, EEF1B2, PCYOX1, SRRM2, KIF5B, IPO9, KDM5C, RFX3, IQGAP2, BHLHE40, RBM47, CEP112, TPX2, RPL39, NDUFS6, RDH11, AHCYL1, SQSTM1, SLC38A6, PTGES2,
AUP1, UCHL5, MARCKS, PARPBP, RNF121, NOSIP, ERICH1, SSR4, KDELR2, GPATCH4, KTN1, EPS8, HACD1, PHGDH, NDUFS1, MKI67, RECK, LIN7A, UBE2I, FOXM1, ZFAND6, KIF20B, RPS9, CENPV, KCTD1,
NSMCE2, DHX37, BUD31, LARP1, VOPP1, CNTLN, SLC39A11, PTPN4, SSR2, CNTRL, BRD8, FTL, LRRFIP1, ANXA1, FAM168A, AGR2, FUCA2, RNF130, LGR4, IL6ST, ZNF251, SEMA3C, BRCA2, SMC6, TMBIM6,
SLC7A5, IGF2BP3, KMT2A, ATP2B1, MRPL13, SLC19A1, PCBD1, C2CD5, EIF5B, SHROOM3, CLOCK, PROCR, PLEC, PHAX, PLP2, PRNP, DEGS1, SLC23A1, RPL13A, RARS1, COX4I1, CEACAM6, DHX9, EP400, NUMB,
SNRNP70, APRT, MAGT1, XYLT2, STX8, RPL18, COX6B1, STT3A, PSMD2, BPTF, SGO2, ZKSCAN1, EDN1, ANAPC5, ZNF787, PHF20, RERE, TCF7L2, CDC42BPB, UBTF, SYNRG, CYBA, LY6E, TMEM260, UCK2,
NT5C3A, ATP1B3, USP3, RPLP1, MAP3K14, AAGAB, NDUFB9, PRDX1, LMNB2, TMSB10, CCNT2, FARP1, ANKLE2, PTMS, ATG9A, GOLIM4, CHCHD10, P4HB, ALDH3A1, AFF4, RPL32, RPS3, RPL38, PLXNB2, NECTIN2,
RAP1GAP, CTSD, ITGA6, CCDC14, SLF1, ITSN2, LDLR, YWHAB, RPL15, SLC31A1, DCBLD2, SNRPA, TM4SF20, CALR, SUPT16H, NCAPD2, HSP90B1, CD44, CCT5, PIGS, ABCG2, GNPDA1, RALGAPA2, SFXN5, RAD21,
OSBPL10, KYAT1, PRPF40A, TTC3, KRT18, TOPBP1, WIPF2, URGCP, ARHGDIA, HUWE1, SHTN1, CYP24A1, RPS16, ACOT7, GOLGA4, S100A11, RBL1, DDB1, SSRP1, DIAPH1, CALU, FBXW7, TUBA1B, CCND3, NPLOC4,
PFN1, ADI1, STT3B, S100A6, BFAR, SLK, CCDC47, EIF2B3, ANXA8L1, IMMT, CYP4F11, COX8A, TACC3, EIF6, SEPTIN9, TANC1, ACTN4, CHD3, NRCAM, HIBCH, AFF1, TRAM1, KRT81, DPYSL2

Down-regulated or lower (500):
ABCC1, ABCC2, ABCC3, ABCC4, ABCC5, ABI1, ABL1, ACACA, ACADVL, ACAP2, ACBD3, ACTG1, ACYP2, ADGRG6, AGFG1, AGPS, AHCYL2, AK1, AKR1B1, AKR1C1, AKT2, AKT3, ALDH3A2, ALDH3B1, ANKRD17,
ANKRD27, ANKS1A, ANO10, AOPEP, AP3B1, APP, ARHGAP21, ARHGAP26, ARHGAP5, ARHGEF28, ARID1B, ARID4B, ARIH1, ARL15, ASAP1, ASPH, ATAD5, ATM, ATP6V0E1, ATRN, ATXN2, ATXN7L1, AVL9, B4GALT1, BABAM2,
BAIAP2L1, BCAS3, BCL2L1, BICC1, BIRC6, BMPR1B, CACNA1D, CACNA2D1, CADPS2, CALD1, CAMSAP2, CAPZB, CCDC57, CDKAL1, CDKL5, CEMIP2, CEP95, CERS6, CERT1, CFH, CFLAR, CHD9, CLIP1, CLTA, CMSS1,
CNNM2, CNOT4, CNTN1, CNTNAP3, CNTNAP3B, COBL, COG5, COP1, CPEB2, CPEB4, CRK, CSGALNACT1, CSTPP1, CTDSPL, CTDSPL2, CUX1, CYB5B, CYFIP1, CYRIB, DAPK1, DCAF6, DCLK2, DDX46, DDX50, DENND4A,
DENND5B, DENND6A, DERA, DIAPH2, DIDO1, DIP2C, DIS3L, DLGAP3, DNAJC11, DNM1, DOCK10, DOCK4, DOCK5, DRAM1, DST, DSTN, DTNB, DYNC1H1, ECPAS, EEIG1, EFNA5, EFTUD2, EGFR, EGLN1, EHBP1,
ELF2, ELMO1, ELOF1, ENAH, EPB41L2, EREG, ERRFI1, ETV6, EVI5, EXOC4, EXOC6, EXOC6B, FAM107B, FAM177A1, FANCI, FARSA, FASN, FBXL20, FBXO11, FBXO17, FCGBP, FCHSD2, FDPS, FILIP1, FKBP5,
FMNL2, FN1, FNDC3B, FOSL1, FOXK2, FRMD3, FRYL, FSTL4, FUS, GARNL3, GBE1, GCC2, GEN1, GLIS3, GLYR1, GMCL1, GOLGB1, GOSR1, GPATCH8, GPC6, GPCPD1, GPHN, GPRIN3, GRAMD1A, GRB14,
HDAC8, HECTD4, HELZ, HIBADH, HIF1A, HIPK2, HNRNPC, HNRNPU, HOOK3, HSPA9, HSPG2, IGF1R, IGFBP4, IGSF1, INO80, INPP4B, INVS, IREB2, ITGA3, ITGAV, ITGB5, ITPR2, JUP, KANK1, KANSL1,
KDM3B, KDM4C, KIAA1671, KIF13A, KIF16B, KIFC3, KLHL29, KMT5B, KRIT1, KYNU, LGALS12, LIMCH1, LMNA, LPGAT1, LPP, LRBA, LRMDA, LRP10, LRP11, LRRFIP2, LSM12, LSM14A, LTBP1, LUC7L, MACROH2A1,
MAGI2, MAML3, MAP3K20, MAP7, MBTD1, MCFD2, MDM2, MED13L, MED15, MEF2A, METTL16, MICAL3, MICU1, MINK1, MKLN1, MLPH, MLXIP, MON2, MORF4L2, MPG, MPZL1, MRRF, MRTFA, MSH3, MSI2,
MTHFD1L, MTM1, MTR, MVP, MYLK, MYRF, NAP1L4, NARS2, NBAS, NBEAL1, NCOA3, NCOA7, NCOR1, NEDD4, NFAT5, NFIA, NFIB, NLN, NPAS2, NPEPPS, NR2C1, NRG1, NRP1, NSD1, NSD3,
NT5C2, NTN4, NUFIP2, NUP160, NUP93, OGA, OLA1, P3H2, PACS1, PALLD, PAPOLA, PAPPA, PAQR5, PARD3, PATJ, PAXBP1, PBX1, PBX3, PCCA, PCED1B, PCNX2, PDE10A, PDE1C, PDE4B, PDE4D,
PDE8A, PDZD8, PEDS1, PHACTR4, PHF21A, PHF3, PIKFYVE, PIP5K1A, PITPNA, PKN1, PLCH1, PLCXD3, PLEKHH2, PLPP1, POFUT3, PPP1R12B, PPP1R9A, PPP2CB, PRICKLE2, PRKCA, PRKCSH, PRKD3, PRPF8, PSMD3, PTBP2,
PTEN, PTGR1, PTK2, PTPN11, PTPN12, PTPN3, PTPRJ, PTPRK, PTPRM, PUF60, R3HDM1, RABGAP1, RABGAP1L, RAD18, RAD23B, RAD51B, RAI14, RANBP17, RAP1GAP2, RAPH1, RARRES1, RASEF, RBFOX3, RBM6, RBMS1,
REPS1, RGS17, RHOQ, RHPN2, RLF, RNASE3, RNF145, RNF149, RNF216, RORA, RPAP2, RPH3AL, RPL19, RPLP2, RPRD2, RPS17, RUSC2, SBNO1, SCAPER, SCMH1, SEC14L1, SEC24B, SENP5, SEPTIN6, SERPINA2,
SERPINE1, SESTD1, SETBP1, SETD5, SETD7, SGPP1, SHANK2, SHLD2, SIK3, SIN3A, SIPA1L3, SLC22A3, SLC35F3, SLC36A4, SLC4A7, SLC6A6, SMAD2, SMAD3, SMG6, SMOX, SMURF1, SND1, SNRPD3, SNX14, SNX27,
SNX5, SOS1, SOS2, SPRED2, SRGAP1, SRSF4, STIM1, STK39, SVIL, SYT1, TACC1, TACC2, TAF15, TAF2, TANC2, TANK, TAOK1, TAOK3, TAPBP, TBC1D8, TCF12, TEAD1, TERF2, TFPI, TGFBR3,
TGIF1, THSD4, TM4SF4, TMED10, TMEM120B, TMEM135, TMEM164, TNFRSF10B, TNPO1, TNRC6B, TNS3, TP53BP1, TP63, TRA2A, TRIM37, TRIO, TRPC4AP, TRPM7, TRRAP, TSC22D1, TTC28, TTC6, TTC7A, TUBA1C, TUBD1,
UBE2E1, UBE2R2, UBE3A, UGDH, UNC13B, URI1, USP22, USP42, USP53, USP8, USP9X, UTRN, UTY, VAMP2, VDAC2, VEZT, VPS54, VWA8, WDR43, WDR72, WDR73, WNK1, WWC1, WWOX, WWTR1,
XPO5, XXYLT1, YEATS2, YIPF4, YTHDC2, YTHDF2, ZBTB1, ZBTB20, ZC3H14, ZC3H18, ZC3H3, ZCCHC7, ZFAND3, ZFHX3, ZFR, ZMYM2, ZMYM4, ZNF207, ZNF518A, ZNF652, ZNF721, ZNF875, ZRANB3, ZSCAN5A, ZSWIM6
